Organism: Homo sapiens
Source: Harmonizome dataset CMAP Signatures of Differentially Expressed Genes for Small Molecules
Set type: small molecule perturbation
Association: gene-small molecule associations by differential expression of gene following small molecule perturbation
Measurement: gene expression by microarray

Increased expression (99):
- KMO (kynurenine 3-monooxygenase)
- LOC100286895 (cell division cycle 27 homolog pseudogene)
- ADAM15 (ADAM metallopeptidase domain 15)
- GM2A (ganglioside GM2 activator)
- SLC17A2 (solute carrier family 17 member 2)
- TGOLN2 (trans-golgi network protein 2)
- GULP1 (GULP PTB domain containing engulfment adaptor 1)
- PLAC1 (placenta associated 1)
- ACAA2 (acetyl-CoA acyltransferase 2)
- ONECUT2 (one cut homeobox 2)
- HUWE1 (HECT, UBA and WWE domain containing E3 ubiquitin protein ligase 1)
- SAPCD1 (suppressor APC domain containing 1)
- AKR1C1 (aldo-keto reductase family 1 member C1)
- PAX5 (paired box 5)
- CDK18 (cyclin dependent kinase 18)
- GID4 (GID complex subunit 4 homolog)
- MALL (mal, T cell differentiation protein like)
- G6PC3 (glucose-6-phosphatase catalytic subunit 3)
- FOXN3 (forkhead box N3)
- IL11 (interleukin 11)
- SMARCD3 (SWI/SNF related BAF chromatin remodeling complex subunit D3)
- IDUA (alpha-L-iduronidase)
- IFI6 (interferon alpha inducible protein 6)
- TAF9B (TATA-box binding protein associated factor 9b)
- RAB6A (RAB6A, member RAS oncogene family)
- RBBP9 (RB binding protein 9, serine hydrolase)
- ASPH (aspartate beta-hydroxylase)
- DBT (dihydrolipoamide branched chain transacylase E2)
- MSMB (microseminoprotein beta)
- WIPF1 (WAS/WASL interacting protein family member 1)
- IDS (iduronate 2-sulfatase)
- SNAP23 (synaptosome associated protein 23)
- SCRN3 (secernin 3)
- A2M (alpha-2-macroglobulin)
- MMP16 (matrix metallopeptidase 16)
- CHST8 (carbohydrate sulfotransferase 8)
- DCBLD2 (discoidin, CUB and LCCL domain containing 2)
- QKI (QKI, KH domain containing RNA binding)
- KIAA1549L (KIAA1549 like)
- GALC (galactosylceramidase)
- IL6ST (interleukin 6 cytokine family signal transducer)
- SSX1 (SSX family member 1)
- GSPT1 (G1 to S phase transition 1)
- KRT7 (keratin 7)
- STX10 (syntaxin 10)
- EMC1 (ER membrane protein complex subunit 1)
- MADCAM1 (mucosal vascular addressin cell adhesion molecule 1)
- TCF3 (transcription factor 3)
- GRIP2 (glutamate receptor interacting protein 2)
- GINS4 (GINS complex subunit 4)
- MAP1B (microtubule associated protein 1B)
- GLRX3 (glutaredoxin 3)
- CLSTN2 (calsyntenin 2)
- PICK1 (protein interacting with PRKCA 1)
- MDM2 (MDM2 proto-oncogene)
- EIF2S3 (eukaryotic translation initiation factor 2 subunit gamma)
- LGALS9 (galectin 9)
- EGR1 (early growth response 1)
- CD24 (CD24 molecule)
- SLC25A23 (solute carrier family 25 member 23)
- TFPI2 (tissue factor pathway inhibitor 2)
- PRDX2 (peroxiredoxin 2)
- TNFRSF25 (TNF receptor superfamily member 25)
- AQP3 (aquaporin 3 (Gill blood group))
- DNASE2 (deoxyribonuclease 2, lysosomal)
- SH3GL3 (SH3 domain containing GRB2 like 3, endophilin A3)
- DGAT1 (diacylglycerol O-acyltransferase 1)
- LAMP1 (lysosome associated membrane protein 1)
- H2AC13 (H2A clustered histone 13)
- CDH11 (cadherin 11)
- H3C12 (H3 clustered histone 12)
- CNN2 (calponin 2)
- SH3BGRL (SH3 domain binding glutamate rich protein like)
- ALOX15 (arachidonate 15-lipoxygenase)
- RPS2 (ribosomal protein S2)
- H2BC8 (H2B clustered histone 8)
- DRD2 (dopamine receptor D2)
- GAST (gastrin)
- SYNJ2 (synaptojanin 2)
- GNL3L (G protein nucleolar 3 like)
- ACTL8 (actin like 8)
- KRT17 (keratin 17)
- RPL23 (ribosomal protein L23)
- ACTG2 (actin gamma 2, smooth muscle)
- HFE (homeostatic iron regulator)
- CRABP1 (cellular retinoic acid binding protein 1)
- AFDN (afadin, adherens junction formation factor)
- CTSF (cathepsin F)
- MAPK11 (mitogen-activated protein kinase 11)
- H2AC8 (H2A clustered histone 8)
- HOXB2 (homeobox B2)
- GNAQ (G protein subunit alpha q)
- LTBP4 (latent transforming growth factor beta binding protein 4)
- TMPRSS4 (transmembrane serine protease 4)
- PROZ (protein Z, vitamin K dependent plasma glycoprotein)
- CHRNA3 (cholinergic receptor nicotinic alpha 3 subunit)
- DIRAS3 (DIRAS family GTPase 3)
- S100A11 (S100 calcium binding protein A11)
- VWA5A (von Willebrand factor A domain containing 5A)

Decreased expression (100):
- ZNF274 (zinc finger protein 274)
- KLF10 (KLF transcription factor 10)
- DNAAF2 (dynein axonemal assembly factor 2)
- FBXO5 (F-box protein 5)
- TIPARP (TCDD inducible poly(ADP-ribose) polymerase)
- RHOB (ras homolog family member B)
- MAD2L1BP (MAD2L1 binding protein)
- CDKN1B (cyclin dependent kinase inhibitor 1B)
- BYSL (bystin like)
- CDCA4 (cell division cycle associated 4)
- RNF113A (ring finger protein 113A)
- TAF7 (TATA-box binding protein associated factor 7)
- IRS1 (insulin receptor substrate 1)
- CSTF1 (cleavage stimulation factor subunit 1)
- TRIB1 (tribbles pseudokinase 1)
- SLC61A1 (solute carrier family 61 member 1)
- SLC30A1 (solute carrier family 30 member 1)
- CDR2 (cerebellar degeneration related protein 2)
- FADD (Fas associated via death domain)
- IER5 (immediate early response 5)
- DKK1 (dickkopf Wnt signaling pathway inhibitor 1)
- PPP1R10 (protein phosphatase 1 regulatory subunit 10)
- SLC38A2 (solute carrier family 38 member 2)
- GTF2B (general transcription factor IIB)
- SIRT1 (sirtuin 1)
- EFNA1 (ephrin A1)
- METTL18 (methyltransferase 18, RPL3 N3(tau)-histidine)
- YRDC (yrdC N6-threonylcarbamoyltransferase domain containing)
- TRIM32 (tripartite motif containing 32)
- IRX5 (iroquois homeobox 5)
- TTI2 (TELO2 interacting protein 2)
- ANKRD49 (ankyrin repeat domain 49)
- KBTBD2 (kelch repeat and BTB domain containing 2)
- TSKU (tsukushi, small leucine rich proteoglycan)
- RND3 (Rho family GTPase 3)
- ADNP (activity dependent neuroprotector homeobox)
- ID1 (inhibitor of DNA binding 1)
- CCNL1 (cyclin L1)
- SPATA2L (spermatogenesis associated 2 like)
- ING3 (inhibitor of growth family member 3)
- LEMD3 (LEM domain containing 3)
- ZNF443 (zinc finger protein 443)
- SMG8 (SMG8 nonsense mediated mRNA decay factor)
- UTP3 (UTP3 small subunit processome component)
- ZNF217 (zinc finger protein 217)
- NDC80 (NDC80 kinetochore complex component)
- GCC1 (GRIP and coiled-coil domain containing 1)
- CLP1 (cleavage factor polyribonucleotide kinase subunit 1)
- RIOX1 (ribosomal oxygenase 1)
- PPRC1 (PPARG related coactivator 1)
- SPATA2 (spermatogenesis associated 2)
- PTRH2 (peptidyl-tRNA hydrolase 2)
- PTCD1 (pentatricopeptide repeat domain 1)
- E2F6 (E2F transcription factor 6)
- ZBTB24 (zinc finger and BTB domain containing 24)
- BAMBI (BMP and activin membrane bound inhibitor)
- PLK2 (polo like kinase 2)
- NXT1 (nuclear transport factor 2 like export factor 1)
- RANBP6 (RAN binding protein 6)
- RPP38 (ribonuclease P/MRP subunit p38)
- RSBN1 (round spermatid basic protein 1)
- KMT5B (lysine methyltransferase 5B)
- DOLK (dolichol kinase)
- RNF139 (ring finger protein 139)
- RDH14 (retinol dehydrogenase 14)
- RNF111 (ring finger protein 111)
- SERTAD3 (SERTA domain containing 3)
- ZNF263 (zinc finger protein 263)
- TSC22D1 (TSC22 domain family member 1)
- MRM3 (mitochondrial rRNA methyltransferase 3)
- ID3 (inhibitor of DNA binding 3)
- TGIF1 (TGFB induced factor homeobox 1)
- HJURP (Holliday junction recognition protein)
- DNAJB1 (DnaJ heat shock protein family (Hsp40) member B1)
- OSR2 (odd-skipped related transciption factor 2)
- FOXA1 (forkhead box A1)
- TBK1 (TANK binding kinase 1)
- HILPDA (hypoxia inducible lipid droplet associated)
- MPHOSPH10 (M-phase phosphoprotein 10)
- TENT5A (terminal nucleotidyltransferase 5A)
- PPM1D (protein phosphatase, Mg2+/Mn2+ dependent 1D)
- ERCC6L (ERCC excision repair 6 like DNA helicase)
- TBCC (tubulin folding cofactor C)
- TNFRSF1A (TNF receptor superfamily member 1A)
- FBXL14 (F-box and leucine rich repeat protein 14)
- OXSM (3-oxoacyl-ACP synthase, mitochondrial)
- TOB2 (transducer of ERBB2, 2)
- PLEKHF2 (pleckstrin homology and FYVE domain containing 2)
- TOB1 (transducer of ERBB2, 1)
- ZBED5 (zinc finger BED-type containing 5)
- CHD1 (chromodomain helicase DNA binding protein 1)
- AMIGO2 (adhesion molecule with Ig like domain 2)
- TYW2 (tRNA wybutosine-synthesizing protein 2)
- AMOTL2 (angiomotin like 2)
- CSRNP2 (cysteine and serine rich nuclear protein 2)
- RIOK2 (RIO kinase 2)
- NFE2L2 (NFE2 like bZIP transcription factor 2)
- CEBPB (CCAAT enhancer binding protein beta)
- USPL1 (ubiquitin specific peptidase like 1)
- DCLRE1B (DNA cross-link repair 1B)

Gene set: 0175029-0000-4713
